Osimertinib (mesylate)_LS 180
Homo sapiens, Harmonizome dataset Tahoe Therapeutics Tahoe 100M Perturbation Atlas

Osimertinib (mesylate) perturbation in LS 180 cell line (Tahoe Therapeutics)

Set type: drug perturbation
Association: gene-drug perturbation associations by differential expression of gene following drug perturbation
Measurement: gene expression by RNA-seq

Increased expression (100):
FTH1 PTMA HSPA5 TMSB10 RPL35A EEF2 S100P RPS3 HSP90AB1 RPL23 RPL12 RPLP1 RPL26 RPS19 RACK1 DDIT4 TMSB4X RPL36 RPS27A HSPD1 XPO1 NPM1 EIF1 FDPS GDF15
ATF4 FTL VCL RPL34 MDM2 RPS8 RPL11 LOC102724023 RPL37A RPLP2 RPS14 RPS12 HNRNPH1 SCD INSIG1 RPL13A RPL18 EPCAM RNF145 RPL31 AREG ATP1A4 RPS17 RPS27 KDM3A
TPI1 EIF4B FDFT1 NUPR1 OGA B2M BHLHE40 RPS26 RPS4X RPL17-C18orf32 PCBP2 NACA YBX1 EIF2S2 RPS7 OAZ1 SREBF1 S100A14 CLIC1 RPL5 EIF3E GADD45A SFTPA2 IDH1 RPL9
YTHDC1 TXNIP WDR43 CIB1 RPL37 SRRM2 ISG15 MSMO1 PPP1R15A HSPA4L PGK1 NME2 MKNK2 ACSS2 RSL1D1 RPS29 ST13 EEF1G TFF3 DNAJC5 COX4I1 RPL35 RPL10A EREG CLDN4

Decreased expression (100):
GAPDH, FAT1, AGAP1, GMDS, CEMIP, SLC12A2, ITGA6, LMO7, MUC6, ASPH, GREB1L, NALF1, ANTXR2, NDRG1, GRIN2B, MUC5AC, NPSR1, SMYD3, CD55, GBE1, ESYT2, PARD3, EZR, JMJD1C, ATXN1,
SAMD5, NEBL, MYO1E, HSP90B1, LRBA, FLNB, PSD3, LPP, PPARG, SBF2, ARHGAP26, ACTN4, PITPNC1, PTPRK, MED13, CADPS, KDM7A, KMT2C, USP34, PATJ, PRSS3, PHLDA1, PTEN, CLTC, ITGA2,
DSG2, TTC3, KDM4C, CCSER1, NFIA, ERO1A, LRCH1, EXT1, POTEF, DLG1, GOLGB1, APBB2, DIAPH2, GPRC5A, TPM4, ACTG1, TBC1D5, ZNF292, HSP90AA1, FNDC3B, ZBTB20, AKAP9, SH3D19, BAZ2B, PKM,
PRELID2, PDE4D, FHIT, ATP1B1, ZFAND3, FOXO1, TEAD1, PDIA3, ALCAM, TRIO, BCKDHB, MAGI3, P4HB, DLGAP1, MUC17, BTBD9, MGAT5, ROCK2, P4HA1, RALGPS2, PARD3B, ARHGAP32, ANKRD17, FOXP1, SVIL
